Organism: Homo sapiens
Source: Enrichr library LINCS L1000 Chem Pert
Set type: genes differentially expressed after treatment with a drug or compound
Resource: https://clue.io/

Up-regulated or higher (96):
- ACOT13 (acyl-CoA thioesterase 13)
- ACTL8 (actin like 8)
- AGL (amylo-alpha-1,6-glucosidase and 4-alpha-glucanotransferase)
- ANKRD2 (ankyrin repeat domain 2)
- ANKRD27 (ankyrin repeat domain 27)
- ANKRD36BP2 (ankyrin repeat domain 36B pseudogene 2)
- APAF1 (apoptotic peptidase activating factor 1)
- APPBP2 (amyloid beta precursor protein binding protein 2)
- ARHGAP25 (Rho GTPase activating protein 25)
- ARHGDIB (Rho GDP dissociation inhibitor beta)
- ARHGEF10 (Rho guanine nucleotide exchange factor 10)
- ARHGEF2 (Rho/Rac guanine nucleotide exchange factor 2)
- ARHGEF40 (Rho guanine nucleotide exchange factor 40)
- ARID3B (AT-rich interaction domain 3B)
- ARID4B (AT-rich interaction domain 4B)
- ARMC8 (armadillo repeat containing 8)
- ASB1 (ankyrin repeat and SOCS box containing 1)
- ATM (ATM serine/threonine kinase)
- ATP5MJ (ATP synthase membrane subunit j)
- ATP6AP2 (ATPase H+ transporting accessory protein 2)
- BFSP2 (beaded filament structural protein 2)
- BGN (biglycan)
- BOP1 (BOP1 ribosomal biogenesis factor)
- BTN3A1 (butyrophilin subfamily 3 member A1)
- CAPN1 (calpain 1)
- CASP1 (caspase 1)
- CASP10 (caspase 10)
- CD47 (CD47 molecule)
- CD6 (CD6 molecule)
- CD84 (CD84 molecule)
- CD86 (CD86 molecule)
- CDC5L (cell division cycle 5 like)
- CDH18 (cadherin 18)
- CDKL5 (cyclin dependent kinase like 5)
- CGREF1 (cell growth regulator with EF-hand domain 1)
- CHIC2 (cysteine rich hydrophobic domain 2)
- CHRNG (cholinergic receptor nicotinic gamma subunit)
- CIC (capicua transcriptional repressor)
- CLDN9 (claudin 9)
- COL4A6 (collagen type IV alpha 6 chain)
- COL5A1 (collagen type V alpha 1 chain)
- COQ8A (coenzyme Q8A)
- CSNK1G1 (casein kinase 1 gamma 1)
- CYP19A1 (cytochrome P450 family 19 subfamily A member 1)
- CYP2D6 (cytochrome P450 family 2 subfamily D member 6 (gene/pseudogene))
- DAXX (death domain associated protein)
- DCUN1D4 (defective in cullin neddylation 1 domain containing 4)
- DEGS1 (delta 4-desaturase, sphingolipid 1)
- DENR (density regulated re-initiation and release factor)
- DNAJC4 (DnaJ heat shock protein family (Hsp40) member C4)
- EGFR (epidermal growth factor receptor)
- ELMO1 (engulfment and cell motility 1)
- EPB41L2 (erythrocyte membrane protein band 4.1 like 2)
- EPHA3 (EPH receptor A3)
- FERMT2 (FERM domain containing kindlin 2)
- FGF18 (fibroblast growth factor 18)
- FRAT2 (FRAT regulator of Wnt signaling pathway 2)
- FUBP1 (far upstream element binding protein 1)
- FUT9 (fucosyltransferase 9)
- GFI1B (growth factor independent 1B transcriptional repressor)
- GNG5 (G protein subunit gamma 5)
- GPATCH3 (G-patch domain containing 3)
- GPR25 (G protein-coupled receptor 25)
- GRK3 (G protein-coupled receptor kinase 3)
- GTF2A1 (general transcription factor IIA subunit 1)
- GUCA2B (guanylate cyclase activator 2B)
- H2AC8 (H2A clustered histone 8)
- HAMP (hepcidin antimicrobial peptide)
- HNRNPA1 (heterogeneous nuclear ribonucleoprotein A1)
- HNRNPH2 (heterogeneous nuclear ribonucleoprotein H2)
- HROB (homologous recombination factor with OB-fold)
- ITGB5 (integrin subunit beta 5)
- ITIH3 (inter-alpha-trypsin inhibitor heavy chain 3)
- ITM2B (integral membrane protein 2B)
- JMJD6 (jumonji domain containing 6, arginine demethylase and lysine hydroxylase)
- KIFBP (kinesin family binding protein)
- LAGE3 (L antigen family member 3)
- LYRM1 (LYR motif containing 1)
- NTRK2 (neurotrophic receptor tyrosine kinase 2)
- OXCT1 (3-oxoacid CoA-transferase 1)
- PHGDH (phosphoglycerate dehydrogenase)
- PRUNE1 (prune exopolyphosphatase 1)
- PSME2 (proteasome activator subunit 2)
- PTPN21 (protein tyrosine phosphatase non-receptor type 21)
- RETREG2 (reticulophagy regulator family member 2)
- RPN1 (ribophorin I)
- SGF29 (SAGA complex associated factor 29)
- SPR (sepiapterin reductase)
- STAT5B (signal transducer and activator of transcription 5B)
- TFDP1 (transcription factor Dp-1)
- TIMM17B (translocase of inner mitochondrial membrane 17B)
- VPS28 (VPS28 subunit of ESCRT-I)
- WASF3 (WASP family member 3)
- XK (X-linked Kx blood group antigen, Kell and VPS13A binding protein)
- ZNHIT2 (zinc finger HIT-type containing 2)
- ZSCAN12 (zinc finger and SCAN domain containing 12)

Down-regulated or lower (73):
CDK7, ARID4A, AFF1, TAF6, SMNDC1, GPATCH8, NR0B1, GUF1, NPAS2, ABCA6, NPHP4, CARHSP1, EID1, CDC14B, ANGEL2, TMEM106C, TCF12, RASA1, PPP2R5D, NFIB, HYAL4, IL22RA1, GH1, TMEM230, FLT1,
PLCE1, NR4A3, NR2E3, TDRD3, PPFIBP2, IGSF3, NPAT, PPIA, CEP85, LDAH, AKTIP, CANX, HLA-DRA, ITGA8, IKBKE, KLHL35, NPR2, CHM, H4C4, AAK1, ADAMTS7, GNAT1, HTR5A, HOXB8, TAF1D,
NR0B2, REEP5, AGTR1, AGTR2, CEP76, IGFBP1, ID3, NUDT21, CALU, HSPG2, ID4, KIAA0509, ENDOU, FBXO9, GPATCH1, ZWINT, ALMS1, APMAP, NUBP2, RGS9, PLPP3, CAPG, INF2

Set: CPC002 VCAP 24H-mebendazole-10.0
